Organism: Homo sapiens
Source: CytoSig, expression response to cytokine treatment

Most responsive genes, best first:
- Up: CTSL, GPR137B, GLUL, CD59, PFKFB3, ADAM9, CTSV, DUSP3, PLPP3, EMP1, WDFY3, PAPSS2, UGCG, DSE, DDAH2, PLSCR1, ENC1, FLOT1, TPM4, NAMPT, ARHGAP26, CD63, PLXNC1, B3GNT2, ACSL1, BCAT1, PLIN3, VWA5A, TIMP1, CEMIP, CTSB, SNX24, MPP5, KLF10, LHFPL2, PHACTR1, RNF141, GLA, RGL1, G0S2, CD47, NR2C2, CCDC88A, ITGA7, ABCA1, SPHK1, MBOAT7, SLC11A2, ACTN1, ATP6V1D, NRIP3, PTBP3, TWF1, GRINA, IER3, FLNB, COLGALT1, B4GALT5, CTNNA1, UCP2, UBE2J1, GOLIM4, ACOT13, FCGRT, GAS6, FAM110B, SPIN1, GADD45B, STARD13, DDX3X, TBC1D2, TMCO3, BACH1, TUBA1A, RBMS1, CHSY1, CYB5R4, STX3, DCTN4, NABP1, MPP1, ZEB2, PXDC1, SOCS3, IL1R1, SCYL2, FCER1G, HIP1, FKBP1B, TPD52L2, CYP1B1, RNASEL, NPC1, FERMT2, FAM114A1, NT5DC2, IDH1, NFAT5, PTGER2, TDP2, LRP12, ENTPD7, PLA2G15, NEU1, PRR14L, MKNK1, NTAN1, DOK3, ZFR, DUSP1, DEPDC1, NRAS, OSBPL11, SLC25A24, CCNB2, CD44, APPL2, DMXL2, IFITM3, PLEKHF2, TUBA1C, STAT5B, CLIC4, PXN, RAPGEF2, GDE1, PTPN11, IL10RB, TPST2, SDF2L1, SP4, RB1, SLC31A1, VAMP4, USB1, RIT1, CRELD2, MCOLN1, STX7, KLF13, ADORA2B, HMGB3, ADAM19, SLC6A8, SLC25A37, IGFBP4, CEBPD, JUNB, FOLR2, EPAS1, CDK2, NUP58, KIF1B, VAT1, GNAI3, SEC23B, MVP, IFNGR1, ZMYM5, SERPINB1, TUBA1B, PPP1R12A, SMARCD3, ADAM10, ATP6V1C1, JUN, SWAP70, NUCB1, GPR107, LAMA3, ATF2, WBP2, KANK2, DNASE2, SMURF1, ABHD17B, ATP6V0D1, VEGFA, GDAP2, CERS2, IQGAP1, MFHAS1, WSB1, C2orf49, SLC39A1, TUBB2A, PHKA1, STAG2, HEXB, FJX1, CTSA, TFE3, KIF3B, STAT2, KLHL12, BLVRA, IFNAR1, VAMP3, TLN1, GNA13, GOLGA2, ECE1, FAM214B, PNMA1, WASF1, SEC61A2, TLK1, PLCB3, MAPK7, RCAN1, NT5C2, SOBP, CBL, ARMT1, RPS14, SSBP3, APH1B, SEPHS2, APAF1, ACVR1B, EPOR, DPYSL4, PLEKHM2, MBNL2, TUBGCP2, AGO4, ZFAND5, LITAF, DNMT3A, MBTD1, QKI, FAR2, PLP2, CANT1, AGGF1, UPF1, EDN1, SLC4A2, EVI5, PDE4A
- Down: ADK, STAT1, EGR2, FXN, FANCL, NDC80, HMGN3, TTC27, SERPINI1, SRPRB, ACTL6A, SLC16A1, TARBP1, APEX1, CBR1, MRPL52, XYLT1, CDC14A, PCYOX1L, SMYD3, DDB2, COA4, RPS11, MRPS28, SERPINF1, MAP3K7CL, MTHFD2L, MRPL3, TIPARP, MTHFD1, SUPV3L1, CHST7, AP3M2, DHX57, BCOR, BZW2, RCN1, ECHDC2, PAICS, LMF1, MFSD12, PFN2, GSPT2, RPL38, NUDT15, PDCD2, ALG8, C1QBP, PPM1F, NAT10, NUFIP1, YEATS4, MTMR11, PCSK5, RRP15, SRM, NKTR, NDC1, HSPBAP1, ETAA1, MAP3K14, PSMG1, STARD7, OFD1, ANKH, SRD5A1, GTF3A, LIG1, CYB5A, CLNS1A, C17orf75, ITGB3BP, TUBG2, ZNF468, KRIT1, SRI, NECAB3, AIMP2, RUFY3, GATM, NDUFAF4, COX10, LUC7L3, SECISBP2, SLC35F2, MAK16, LRRC8D, PRDX4, ASNS, IRF1, EEF1D, MRS2, SOX12, MYBBP1A, DHPS, RFX5, SACS, ALCAM, PKIA, UTRN, ASB13, SCP2, ARHGEF9, MCCC1, CD3EAP, FKBP14, FASTKD2, BOLA1, LHPP, DUSP5, THOC7, BCS1L, MT2A, LYRM4, PEMT, MAGOHB, ABAT, AKR1C3, NSMCE4A, ADA, PLA2G4C, DECR1, VPS13A, FKBP9, CRTAP, POLR1D, MCCC2, PALLD, UROS, AGL, AKAP12, MTERF3, WDR46, DCPS, PRKX, MRPL40, SASH1, FAN1, ECHS1, DFFB, ACAT1, MT1X, PARK7, ISOC1, BCCIP, TFB2M, FAM111A, TSPAN4, ARMCX2, SRSF6, COX5A, NIT2, STK39, ZNF14, ZNF202, AKAP9, ANKRA2, USP5, FAIM, TRAP1, IMPDH2, GOT2, TFB1M, ZNF83, PNN, BID, EHD3, CPPED1, SSR3, MPHOSPH6, SLC44A1, HSD17B10, LTA4H, MICAL3, RPL27A, TBC1D31, EIF3M, N4BP2L2, MRPS15, GSN, RAPGEF6, BRIX1, MPHOSPH9, HK2, SETD2, MRPL15, CBLL1, PIGK, ELP3, RANBP6, NDUFA10, SNRPE, GPX4, SRSF11, NETO2, GSTP1, PIEZO1, GTPBP4, PCOLCE, ZPR1, EXO5, ELP5, BTAF1, DPH2, MT1F, ZFP30, DNAJA3, COQ3, LTBP3, ZNF302, ABCE1, SCAF4, NID1, MRPL24, GBP2, PRPF3, CKS2, TRIAP1, NAP1L3, CKS1B, GLRX5, GPATCH2L, CAPRIN2, PPA1, ECSIT, MED31, SEH1L, FAH, IL13RA1, ALDH2, TMEM53, GAMT, GOLPH3L, TMEM123, LSM4, DPH5, C1orf109, SPCS1, RAB11FIP5, CTSO, LETMD1, CDKN2AIP, NSA2, OXSM, HHAT, NUP43, REXO2, DCXR, NOP16, ECI2, LSG1, TRIT1, RUVBL1, ACADM, SCRN1, REPIN1, GGPS1, SKP2, MCTS1, JRKL

Cytokine: GCSF